Mammary Mcf-10A Sr Sr-Like GSE137440 1
Homo sapiens, Enrichr library RNAseq Automatic GEO Signatures Human

Study: GSE137440
Set type: genes differentially expressed between conditions of a GEO RNA-seq study

Up-regulated or higher (250):
HNRNPAB, WRAP53, RRM2, NOC2L, DHFRP1, MPV17L2, C11orf98, PPAN, SRM, DTL, GPATCH4, CENPN, CD14, NOP56, NSDHL, EHBP1L1, HELLS, MPP3, PRR15, FEN1, DDIAS, NOL6, RANGAP1, POLE2, INSIG1,
MICA, BOLA2B, TONSL, ATP6V0A4, RFC4, MCM4, SPC25, PKMYT1, G6PC3, EZH2, CEP55, STRA13, TUBG1, PSMC3IP, TBC1D8, NCAPD3, STIL, TIMELESS, FRMD1, WDR62, CCT3, C11orf91, AIMP2, KIF23, TRIP13,
RP11-864I4.1, CDC45, DPYSL3, XRCC2, PSMD1, PBK, IFITM10, CENPK, VARS1, DEPDC1, CENPO, TUBB4B, LYPLA2, IDI1, LCP1, TEDC2, ACTB, GLYCTK, DTYMK, ZWILCH, ZGRF1, NCLN, ELAC2, PUS1, NASP,
GOLM1, FGFRL1, TCOF1, KNSTRN, NDUFAF3, ACTL10, TIMP1, AMTN, TEDC1, G6PD, AIFM1, TOMM34, DBF4, FASN, ITGA4, ARHGEF2, PTGES2, TFPI2, MSTO1, OSBP2, ALDH16A1, PPIL1, LRRC59, SHCBP1, POLR3H,
SMC1A, ABCF2, ESCO2, PFAS, SPDL1, PHLDA2, AURKA, RFC3, BOLA3, MIDN, PA2G4, CFL1, MTG1, MVD, TMPO, ATAD3B, CTPS1, AP1B1, FADS2, HMGN5, TOMM40, FRMD8, EBP, CDC25A, DAW1,
ORC1, NDUFS8, BDKRB1, PDE7B, CCNE2, MXRA8, PDLIM7, LETM1, PYCR3, ACAT2, ODF2, CDCA4, MAMLD1, ERCC2, SH3BGRL3, ZMYND19, GLA, FKBP1A, TUBG2, MTFR2, SLC27A4, NOP16, NAA10, NACC1, ATAD3A,
RANBP1, FADS1, DAZAP1, LIPE, GINS1, CLSPN, MYCBP, TMC7, CHAF1A, MAGED1, PRKRIP1, BIN1, SLC38A12, PSCA, GIMAP8, MFSD2A, TALDO1, MSMO1, FAM111B, ZWINT, ACLY, MCM5, ITGB1BP2, NUP93, ADRM1,
DNAJB5, POLA2, BLM, CYBA, ORC6, MPO, COL9A3, ZNF367, UHRF1, AUNIP, S100A16, STS, CAPN15, SYBU, PDSS1, PCCB, RP11-347C12.3, SLC25A22, ASL, ECT2, EXO1, POLR3K, ZNHIT2, E2F4, INSC,
BARD1, SCLY, VRK1, CCDC86, PNKP, RAD51, POP1, EME2, MELK, CDC6, RRP36, NCAPG2, FBXL6, CCNO, DNAJB12, RDH11, MYBL2, TOE1, SFXN2, PDXP, ISG20L2, RWDD2B, UBE2T, COQ2, PCYT2,
FDFT1, ALG3, CCDC18, PITRM1, NSF, MCM10, GINS4, TAS1R3, FDPS, FOXP4, DNMT1, HGH1, XRCC3, MMP10, PLLP, GFUS, SCARB1, KPNA2, ATOX1, RNF126, WDR77, PGP, DPF3, POLQ, KRT81

Down-regulated or lower (250):
USP54, KANK1, ZNF449, ARK2C, PALM, BACH2, CD177, CORO6, SPOCK1, MR1, RNASE4, HECW2, HPGD, RYR1, VAT1, CCL28, ECM2, SPINK1, NOD2, BMPR2, PACRG, KLHL31, PCDHB14, DENND1C, PLCG1,
FEM1B, RPS4XP16, MAFB, CRMP1, MXI1, RORA, DUOX2, RP11-1023L17.1, SGCE, ALG10B, ABI3BP, DSTYK, PGGHG, SWT1, CPLANE1, STARD9, LDAF1, TTBK2, FAM47E-STBD1, MGAM, PPP1R3G, TRAPPC6A, MANBA, MROH7, PCDHB15,
BCL6, PROS1, PRSS12, KRT17P2, PCDHB11, PRDM11, NMRK1, VPS13A, PIEZO2, HS1BP3, SEL1L3, HMGCL, PTP4A3, CHD9, CD200, CDHR2, RAB24, CLDN1, PRRG4, WDFY3, GRAMD2A, ABCA5, RBMS2, RAG1, MTURN,
OTUD1, BMPR1B, CD24, MGAM2, ARL14, SUSD6, B3GLCT, MAST1, INSR, GNG7, N4BP2L1, TMEM255A, TRABD2B, RASA4, SPOCK3, CD109, KCTD7, KLF4, MTMR3, DTHD1, CRIM1, IFNGR1, PLA2G4C, CDC20P1, PSG3,
KRT17P1, CIMAP3, RNF39, CREG1, TLL1, ARAP2, GAPT, SLC22A23, AGO4, TMEM65, TTC21A, DMXL1, LCAT, ZFP2, STX7, PCDHA10, RAB37, RNASE7, CCDC146, DDX60, KDR, RBM12B, SERPINF2, PSG4, NDRG2,
KLRF1, ZNF395, ATP11A, PSG5, RORC, EFNB3, FAM110B, STMN4, REL, TMEM47, COL27A1, MORN4, PRCP, YPEL5, TMOD2, BRWD3, HK2, IFI27, ULK2, C1QTNF6, PER3, RLF, NFATC4, KLHL24, SAP30L,
NCKAP5, UBXN7, VAMP5, ACVR2B, CEP350, RAB30, IFIH1, BEAN1, BRSK1, ZNF22, PTPRS, KIF13A, KRT16, WTIP, CIMAP1B, CTSF, CALCOCO1, RPL23AP1, MAP2, FAAH2, FN3K, C3orf52, RP11-949J7.8, TSHZ2, ZBED6,
CYBRD1, MMP23A, PEAK1, BLTP1, ACRBP, DDAH2, SBF2, RRAGD, PATJ, WFDC2, CHST2, RAB32, ZCCHC18, DOC2A, CDKAL1, SLC39A1, KRT17, RASA4B, RB1CC1, PRKCH, ZBTB34, NR1D2, CD247, NBEAL1, FHIP1A,
RP11-382F24.1, ACSS1, CREBL2, HBP1, GALNT13, DENND4C, PDZK1IP1, EVC, GCA, ARHGEF40, FAM13A, DIXDC1, SOX30, ARMH1, OSBPL3, CERS4, SVIL, NYNRIN, CDHR1, PNRC1, MARCKS, LYST, IL11RA, MYO9A, CHD6,
ANG, SKINT1L, ABL2, HEATR4, MTTP, GPC5, C1R, PRODH, POSTN, CHI3L2, ABCA1, CRYM, AKAP13, ZNF292, POU6F1, PCDHA12, CALML6, NFAM1, ADAM22, KLF11, KHNYN, TMEM265, ERBB3, CD72, TMEM42
